Organism: Homo sapiens
Source: Enrichr library RNAseq Automatic GEO Signatures Human
Set type: genes differentially expressed between conditions of a GEO RNA-seq study

Up-regulated or higher (250):
CDHR5, SELENBP1, LGR5, WBP1, SIPA1L3, PTK7, MUC1, PRR15, GTF2IP4, CDC42EP4, LNX1, SPPL2B, ADAMTS17, SYT7, WNK2, NFATC4, GOLGA7B, YPEL3, MYO15B, CDH17, EPHB3, DPEP1, PRR36, ADAMTSL2, TMEM74B,
DEFA5, WNT6, BCAS3, GXYLT2, CST1, FREM2, IDH2, EHF, KIT, LIMS2, TXNIP, LOXL4, ZNF362, CALML4, SCN3A, PHC1P1, ANKRD29, NPY4R, MYO10, GPER1, AC011513.3, CNTN1, PIK3IP1, DACT1, ADCY1,
PHLPP1, GLCE, MYH14, CEACAM6, CFI, SORL1, CSGALNACT1, KIAA1614, ATG16L2, HNF4A, C2, LCN12, ARRDC4, WDTC1, MAPRE3, MLXIPL, TMC4, GYG1, GTF2IRD2B, ABCB1, CA13, F13A1, PDK2, CAPN3, SLC7A8,
APBB2, LDLRAD4, SMAD3, PTPRO, MIR1199, SOX14, PRICKLE2, NOTUM, PCP4, CEMIP, MTSS1, ACCS, APCDD1, SP6, LARGE2, PARD3B, RASL11B, ROBO2, CD44, ZER1, CD36, PHLDB2, USH1C, SCN9A, MCTP2,
SFRP5, GPX2, ACSL5, HOXA3, ESPN, SLC44A3, SH3PXD2B, SAXO5, MYRIP, SEMA3C, STARD3, TMPRSS3, CTTNBP2, PRKCG, MGAM2, MYCL, KIZ, BTG2, ADGRD1, RASGRF1, TSPEAR, GTF2IP1, MYO7B, RERE, MXD4,
DNMT3B, PLB1, PLCB1, PRUNE2, UBD, CRAT, NPTXR, ACSS2, ACVR1B, PHACTR1, SSBP3, CYP2W1, TFDP2, CABLES2, SPIRE2, IGFBPL1, APOL1, NFE2, MX2, SARDH, TOM1L2, CAMK4, PARP14, ETV6, POU2AF1,
DBH, MAF, YPEL1, LGALS9, POU2AF3, LRP4, PSTPIP2, ARHGEF10L, EPHX2, KCNMA1, GRAMD1A, RP11-403F21.4, TMEM125, CAPN6, RNF43, NREP, MUC13, FAM3B, MUC5B, CCDC92, KREMEN1, MOV10, SLC37A1, SCARA3, TAPBP,
PRKCA, TRMT9B, ISM1, SULT2B1, DENND2B, NOL4L, TMEM150C, ZNF521, MYH7B, PLEKHG4, ERVMER34-1, PLCB4, HUNK, DYRK1B, FCGRT, SMPD3, CFB, LGALS4, IL17RE, GGT7, PARM1, CRYBG1, C1RL, MYO5B, ERAP1,
RAB15, CASTOR3P, CX3CL1, INPPL1, EBF4, ATP9A, CYP26B1, EPHB2, TCF7, FBLIM1, WNT11, KLF12, MAP2K6, KRT36, TOGARAM2, ACOX2, CD24, ITPR2, CLSTN2, TRIM2, TNFRSF11B, HOXC4, NCKAP5, ZAP70, RTL10,
CLSTN3, USP6NL, PPP1R1A, DAAM2, CRISPLD2, PIK3C2B, RP5-1022E24.6, UGT1A4, ZNF710, TMEM176B, SLC22A23, TMEM63A, MIMS2, LYPD8, H6PD, ARID5A, GDPD5, DOCK11, SORBS1, SMOC2, TREH, KCNH2, PITPNM2, WDFY3, MVP

Down-regulated or lower (250):
CYP51A1, SFXN4, KRT18, VMP1, TRAP1, POLR3G, NUDCD1, SSBP1, LUM, MCC, MTHFD1L, PDCD2L, SNRPD1, F12, NDUFAF4, PSAT1, EIF1, CKS1B, TMEM33, TARS1, MKKS, ADGRE2, AKAP12, TNFRSF12A, CBS,
ZFP36L1, SLC38A2, COPS2, MXD1, ARL4A, AK2, SCD, MSMO1, MRPL32, SEH1L, HSPA9, RHOD, STEAP1, AGPAT2, GLRX3, TFRC, SLC6A8, TXN, SLC16A3, TRIB1, PDHA1, LYAR, IER3, BRIX1, RFC3,
RDH10, GARS1, DCLK1, UCHL3, GPAT3, S100A10, TXNDC5, VDAC1, NPW, HSP90AA1, COL7A1, TNC, TAF1D, HSPA1B, SNRPG, MRPL30, SBDS, MPC1, LIF, SLC35F2, ETF1, ARHGEF4, KRTAP2-3, NME1, CAPN2,
NOP58, MAK16, PFKP, SNRPF, KRT80, EIF2S2, TSR1, TRIB3, WDR75, NOC3L, EMP1, MYOF, DDX21, NAA50, FARSB, ZC3H15, INTS13, CSE1L, YOD1, PLK2, CCT2, CYCS, PFDN4, CAV1, RHOF,
KLRC2, TCP1, ASPH, S100A16, NUCLEOLIN, LAT2, DHCR7, C1QBP, NOLC1, CHORDC1, SHLD2, CTD-2021K4.1, FDFT1, GNPNAT1, MTFP1, HSPD1, HMGCS1, MAPKAPK3, RPL22L1, WDR36, DCBLD2, PPTC7, SLIRP, NOP16, NOL11,
PLCH2, CDKN2B, SQLE, S100A2, DKC1, SLC43A3, PNPT1, MRPL3, ADAM19, CST7, POLR1B, RPIA, STC2, ABCE1, HMGCR, NOL10, RSL24D1, HSPA1A, LRPPRC, RPF2, ESRRB, SLC25A32, ATP6V0A4, MET, HOMER1,
EIF5B, HSPA4, KLF6, PA2G4, IFRD1, PPAT, FJX1, ABCC4, PRNP, KRT18P37, ELOVL6, DUSP5, EIF4EBP1, PCSK9, PNO1, NMD3, GTPBP4, FEM1C, S100A6, TIMM44, ZFAND2A, CEBPZ, STOM, ASNS, MTHFD2,
HBA1, MRPS17, ADK, MRPS30, JAG1, MRPL50, NOP56, AREG, NTSR1, SERBP1, NIFK, HSPH1, MRPL47, FAM162A, AGPAT5, XPOT, DNAJB1, YARS1, GNL3, FKBP11, SLC7A2, PFDN2, PHLDA2, TMC7, ACAT1,
SSB, GJB2, KRT18P10, PMAIP1, COA7, BZW1, FKBP4, TNFRSF10D, COL6A1, PDLIM7, EIF2S1, ANO1, GRPEL1, S100A3, WDR12, SRM, IARS1, S100A11, SERPINE1, PUM3, TEAD4, L1CAM, MALL, MARS2, WDR43,
GJB3, SLC7A11, EREG, NOP14, PDCD5, ORC5, GLUD1, EBNA1BP2, SERPINE2, DDIT3, PAQR5, S100A4, CCT8, H2AZ1, VGF, HSPA6, SRP72, ANLN, CACYBP, MYC, PSMA2, GAL, FOXN2, TFB2M, PRMT3

Gene set: Sw480 Xenografts Azd Dbz GSE98922 2
Study: GSE98922
